Mitotane-5000 mg/kg in Water-Rat-Bone marrow-1d
Rattus norvegicus, Enrichr library DrugMatrix

Set type: genes differentially expressed in rat or human cells and tissues after a compound
Resource: https://ntp.niehs.nih.gov/drugmatrix/

Up-regulated or higher (300):
Abcb10, Abi1, Abtb1, Acaa2, Acly, Acp5, Acta2, Actl6a, Adgre5, Adprs, Aldh3a2, Alox15, Alox5ap, Anapc2, Anxa1, Arap1, Arhgef18, Arl5c, Arpc1a, Asns, Atad1, Atp1b3, Atp2b1, Atp5mc3, Atp5pb,
Azi2, Baz1a, Bcas2, Bloc1s2, Brpf1, Bst1, Btf3, Btg2, C17h6orf62-ps1, C1h11orf58, Calm3, Cblb, Ccdc47, Ccl6, Cd1d1, Cd36, Cd37, Cd48, Cd53, Cdc25b, Cdc42, Cdk1, Cdv3l1, Cert1, Chd3,
Chtopl1, Ckap5, Clec4a3, Cltc, Cmtm7, Cnp, Cnpy3, Copa, Cops4, Cpne3, Creg1, Ctcf, Ctdsp1, Ctnnbl1, Ctss, Cul3, Cxcl12, Cxxc5, Cycs, Dek, Desi2, Dnmt1, Dock8, Dstn, Dus1l,
Dynll1, Eef1g, Eif2s2, Eif5, Ets1, Ezr, Fam111a, Fam120a, Fam76a, Fbxl5, Fem1b, Fen1, Fermt3, Fkbp5, Fmc1, Furin, Git2, Glcci1, Gle1, Glmp, Glod5, Grk2, Grn, Gusb, H2ax,
H2az2, Hemgn, Herpud1, Hipk1, Hmgb1, Hmgb2, Hmgn3, Hnrnpf, Hnrnpk, Hp, Il16, Il2rg, Inpp5d, Ints13, Ipo7, Isca2, Kansl1l, Kifc1, Pnp, Kntc1, Lamp1, Lamtor1, Larp4b, Lars1, Lbr,
Lcp2, Lig1, Lig4, Lmbrd1, Lmnb1, Lmo4, LOC120101643, LOC366772, Lrwd1, Lsm5, Lsp1, Lyz2, Map3k12, Map4k2, Med23, Mgst1, Mier1, Mob1a, Mpp1, Mrpl18, Mrpl45, Msl2, Mvd, Mxd3, Myh9,
Ndufb10, Nedd4, Nedd8, Cbfb, Nfyc, Nkg7, Nlgn2, Nnt, Nop53, Nop58, Npm1, Numa1, Osbpl9, Ostf1, Papss1, Pcna, Pecr, Pgam1, Pik3cd, Pip4k2a, Pitpnb, Pkib, Pkn1, Plac8, Plec,
Plrg1, Pnrc2, Pole, Polr1h, Polr2g, Ppp1cc, Ppp1r18, Ppp1r21, Ppp2ca, Ppp2r1b, Prelid1, Prim1, Prkd3, Prpf6, Prph, Prr14, Psma2, Psma4, Psmb3, Psmg1, Pth2r, Ptp4a3, Ptprc, Puf60, Rab27a,
Rab4b, Rab6a, Ralgps2, Raly, Ranbp9, Rapsn, Rasa3, Rassf5, Rb1, RBMXRT, Rere, Resf1, Rgs19, Rmnd5a, Rnf10, Rnpep, Rnps1, Rpl10a, Rpl12, Rpl23, Rpl6, Rps19, Rps6, RT1-Da, RT1-DMb,
Rtl8a, Sae1, Samm50, Scmh1, Sdhb, Selenop, Septin2, Serp1, Sirt7, Slc16a1, Slc35b2, Slc35b4, Slc38a2, Slco4a1, Smco4, Smox, Snn, Snw1, Sparc, Spcs3, Spp1, Sptbn1, Src, Srsf11, Srsf5,
Stat2, Stk10, Stk38, Stmp1, Sub1, Sumo3, Supt16h, Syk, Tap1, Tbca, Tcp11l2, Tfdp1, Tfrc, Tlnrd1, Tmed2, Tmem131l, Tmem14c, Tmem50a, Tmpo, Tpcn1, Tpm4, Tprg1l, Tpt1, Traf3ip3, Trak2,
Tram1, Trim28, Tspan3, Tubb4b, Txnip, Uba2, Ube2b, Ubr7, Ucp2, Use1, Usf2, Uso1, Usp3, Usp5, Wipf1, Xpo7, Ybx1, Ybx3, Ypel3, Zbtb7a, Zcchc7, Zfp180, Zfp36l2, Zfp414, Zup1

Down-regulated or lower (300):
Abcb6, Abtb2, Acyp1, Adora1, Ahcy, Aif1, Akr1a1, Alad, Alas2, Alpk3, Anp32e, Anpep, Ap2m1, Arf4, Arf5, Arhgap8, Arhgdib, Arl6ip5, Atp1b1, Atp5f1d, Atp5mc1, Atp5mf, Atp5po, Atp6v0b, Baat,
Babam2, Bach1, Bpgm, Bzw1, C1qa, C1qb, C1qbp, C1qc, Ca2, Capn15, Carhsp1, Casp2, Cavin2, Cbln2, Ccna2, Ccng1, Ccni, Ccs, Cdc50a, Cdh1, Cdkn2c, Cdr2, Ceacam1, Cenpt, Chmp5,
Chst12, Churc1, Cib1, Cited4, Clcn1, Clns1a, Clta, Clu, Cma1, Cndp1, Coa5, Cops6, Cox5a, Cr1l, Cstb, Ctla2a, Cxhxorf38, Cyb5a, Cyp1b1, Dapk1, Ddx27, Dhrs11, Diaph1, Dnajc8, Dnajc9,
Dnase1l3, Dohh, Dusp14, Dusp2, Dut, Eef1b2, Eif2ak1, Eif3g, F5, Faap24, Fam117a, Fam174a, Farsb, Fcna, Fcnb, Fgl2, Flna, Fn3k, Folr1, Foxa3, Fth1, Fuca1, Gabarap, Gadd45gip1, Galnt2,
Gata1, Gatad2b, Gclm, Gda, Gdf15, Gins1, Gldc, Glul, Gmfg, Gng2, Gpsm3, Gripap1, Grpr, Gsta2, Gstp1, Guk1, H1f0, Hal, Haus4, Hbs1l, HIAT1, Hk1, Hmbs, Hypk, Ibsp,
Igfbp5, Imp4, Irak1, Itm2c, Jchain, Kat2b, Kcna2, Kcnn4, Kgd4, Khk, Klc1, Lage3, Lamtor2, Lcn2, Ldhal1, Lgals1, Lgals3, Lgals3bp, LOC120102456, Luc7l2, Lyl1, Lzts2, Macroh2a1, Mag, Manf,
Marchf6, Mdc1, Med20, Memo1, Mgat3, Minpp1, Mkrn1, Mmp14, Mmp9, Mob2, Mogs, Mov10, Mpst, Mrpl53, Mrps12, Mrps33, Mrps35, Mrps5, Nap1l4, Ncln, Ndufb11, Nfe2, Nme2, Nptxr, Npy,
Nrbp1, Nup210, Nxt1, Orm1, Os9, Pabir1, Pan3, Park7, Pcsk7, Pdlim1, Pgk1, Pglyrp1, Pip5k1b, Pkd2, Pklr, Plbd2, Popdc2, Ppm1f, Ppp1ca, Ppp1r9b, Prdx1, Prdx2, Prf1, Prg2, Prkag1,
Prpsap2, Prr13, Psma5, Psmb9, Psmc1, Psmc2, Psmd13, Psmd6, Psme4, Ptpa, Pts, Pttg1ip, Rab5if, Racgap1, Rack1, Rbm17, Rexo2, Rfc2, Rfc3, RGD1561181, RGD1563521, RGD1564906, Rgr, Rnaset2, Rnf19a,
Rpl21, Rpl29, Rpl32, Rpl39, Rps10, Rps11, Rps15, Rps17, Rps20, Rps3a, Rps5, Rps7-ps20, Rps8, Rsad2, S100a4, S100b, Scn4a, Scoc, Selenof, Septin5, Setd1a, Sfpq, Slc30a9, Slc40a1, Slc66a2,
Smad5, Smap2, Smim8, Snx3, Srd5a3, Srgn, Ssr2, St3gal5, Tacr1, Tagln2, Tarbp2, Tardbp, Thpol1, Timm13, Tmcc2, Tmed9, Tmem147, Tmem176a, Tmem256, Tmem39b, Tmod1, Tnfsf12, Tnrc6a, Tomm22, Top1,
Tor1aip1, Tsc22d4, Tuba1b, Tubb5, Txn1, Ube2v2, Ubqln4, Ubxn6, Uqcrh, Urah, Urod, Vdac2, Vdac3, Vim, Vom2r40, Vps51, Vsir, Vwf, Wdr20, Wscd1, Xpo1, Ypel4, Ywhah, Zfand6, Zfp410
